Perturbed factor: Foxk1 (DataSet_11_042)
Species: Mus musculus
Database: KnockTF
Method: differential expression after knockdown or knockout of a transcription factor or cofactor; direction is not given

Most changed genes, in the source's order (500):
Ppbp Ptgis Ccnd2 Bmp4 Armcx4 Hmox1 Map3k5 Adm Serpine2 Smad6 Plcg2 Akap12 Ereg Sytl2 Rgs16 Tagln Lgals9 Fhod3 Olfm1 Pdcd4 Ptx3 Cxcl1 Mgp Ptk7 Stbd1
Dpt Sh2d5 Sbsn Hcn1 Txnrd1 Aqp1 Cxxc5 Mmp10 Dynap Bnc1 Mn1 Rab20 Frat2 Fez1 Vegfc Pip4k2a Fstl1 Dnajc12 Heca Igfbp3 Slco4a1 Sulf2 Mkx Col6a3 Nfkbie
Itga7 Ppme1 Cck Zfp799 Mmp3 Cdkn1a Id4 Nrep Mmp13 Mmp9 Thbs2 Cyp39a1 Bach2 Calml4 Uchl1 Sema5a Pkp1 Fn1 Myl9 Wdr45 Fosl1 Dusp3 Grem1 Lpar4 Lif
Ngf Zfp503 Slc6a15 Cd200 Id2 Cd24a Ccl2 Ccl7 Slc7a3 Bhlhe40 Ptgs2 Gch1 Glrx Col5a2 Itga10 Cnr1 Ier3 Arhgef3 Traf1 Neurl1b Ptgr1 Ubash3b Pdp1 2610008E11Rik Scd2
Fbxl20 Rgs2 Fbxo2 Relb Crabp2 Saa3 Rnf19b Rhox5 Foxk1 Ndrg1 Areg Cbr3 C1ql3 Aldh1l2 Crmp1 Sesn2 Dock11 Fam117a Sh3gl3 Frk Kcnh2 Sema7a Crlf1 Cotl1 Ly96
Fbxo8 Gdpd5 Mfsd2a Sco2 Abhd6 Cdk19 Klhl23 Gpc1 Errfi1 Layn Dusp9 Hoxb6 Ccl9 Crip2 Serinc5 Fxr1 Cd300lb Padi2 Fxyd5 Hbegf Stxbp1 Siah2 Nova1 Adcy8 Acad11
Hgf Ifi202b Bhlhe22 Cdh11 Shank3 Ptn Vegfa Mfap3l Abcg1 Arg2 Id3 Fnip2 Abtb3 Hhex Ccdc80 Tmem243 Rhoj Cpeb2 Nfkbia Cytip Tenm4 Napepld Trim54 Ccl5 Aspa
Hand2 Il18rap Hspa4l Mreg Map2k6 Psph Fas Socs1 Gap43 Ifi204 Kazald1 Igfbp5 Ada Tnfrsf9 Id1 Ercc6l Adamts7 Ino80e Smtn Rrad Filip1l Zbtb8a Pdgfc Aldh6a1 Ifitm3
Slc48a1 Cxcl10 Gas6 Itgb5 Ecscr Rhebl1 Chac1 Efemp1 C230037L18Rik Rnf183 Tenm3 Zfp1006 Aspm Chrnb1 Cplx2 Csgalnact2 Pcdhb20 Lef1 Prkx Hsf2 Galnt15 Cep135 Tcf7l1 Mlx Nlrc5
Gfod1 Sorcs2 Flrt3 Pdgfa Abcc1 Rmnd5a Sema3a Sorbs1 Hacl1 Cdkn2aip Casp2 Stx11 Cry1 Reck Cdca5 Nedd9 Ppm1l Dkk2 Deptor Vdr Tmem120a Tdp2 Serpine1 Sfrp2 Aqr
Lpin1 Ggta1 Fgfbp3 Clu Rragc Pcdh19 Cyb561d2 Mmp11 Slc2a1 Armcx1 Cited2 Tfdp2 Cspg4 Socs6 Eppk1 Ddit4 Cox7a1 Dlgap4 Ugdh Atf7 Zfp800 Ccnb1ip1 Myh1 Mapk13 Cd14
Olfml2b Rapgef6 E2f8 Hopx Nxf3 F2rl1 Kpna4 Il24 Cenpv Slc18b1 Ccdc120 Ptgfrn Suox Plk3 Syde2 Bcl3 Htra1 Irx2 Smpdl3b Klra18 5031439G07Rik Rtkn Pdgfrl Akr1b8 Atoh8
Rnf145 Myo1h Foxred2 Slc6a8 Atp6v0b Cyp51 Lrp11 Slc41a1 Plbd2 Ltbp3 Stk11ip Evi2a Fzd7 Rbm38 Alg10 Adam8 Cask Col6a2 Cdkn1b 1600012H06Rik Sh3bp2 Slc5a6 Bnip3 Gale Aqp5
Chac2 Ptrh1 Hlf Paip2 Wdr35 Pim1 Clec2d Plod2 Crocc Ostm1 Il11 Ifit1 Edn1 Spo11 Os9 Dusp5 Accsl Nbr1 Szt2 Celf4 Arhgdib Stc1 Lpcat3 Unc5b Il1rl1
Esco2 Cdsn Uvrag Rbm19 Ca9 Rassf8 Hic1 Lrrfip1 Armc2 Prodh Nr4a1 Hsd3b5 Pmepa1 Matn2 Ubtf Pcdhb17 Gnptg Crim1 Irs1 Slc23a3 4933417D19Rik Vac14 Arhgdig Vgll4 Slc30a1
Abhd1 Rgs10 Plekha8 Tes Ctxnd1 Clk1 Irf6 Nfatc4 Gxylt2 Bckdha Plaur Apbb1 Dlk1 Eya2 Meis1 Artn Omt2b Slc12a2 Ndst3 Sod3 Glrb Dync1li2 Rps6ka5 Homez Zfp839
Rfx7 Pnma1 Dph2 Ankrd28 Lrp8 Slc22a17 Cxcl12 Psmd10 Casp7 Tbl1x Lrrc58 Mcf2l Nfkb2 Tanc2 Ifitm6 Nfkb1 Rdh11 Antxr1 Cd248 Slc9b2 Mfap2 Lox Ascc3 Lipg Pask
Tmem150a Cdk14 Trim47 Slmap Tnfrsf21 Hoxb2 Taf4b Rrm2b Slc39a6 Runx1 Mgat5 Uaca Cldn9 Fgf15 Irs2 Tuba4a Inpp5f Col18a1 Syngr2 Crbn Astl Itgbl1 Dlc1 Iglon5 Ntng1
Eif4g1 Mob3a Plekhj1 Ubald1 BC055324 Ptpre Dtl Kctd13 Jdp2 Apba3 Nxn Sgcb Crot Gata1 Slc25a33 Hif1a Zkscan14 Wdhd1 Ptprn Mospd1 Tex264 Atf5 Eeig2 Smim3 Ankrd33b
Irx1 Zmynd12 Mmp14 Malat1 Cnih2 2310034O05Rik Sec24b Marf1 Atrip Zmym1 Lrch2 Hoxb3 Asns Pcdhb22 Slc26a6 Slc7a5 Ldlr Ulbp1 Rxrb Pxmp4 Sat1 Sh3yl1 Map1lc3a Msh2 Cfap184
